Gene set: AA-89-HG56_10uM
Species: Homo sapiens
Database: Harmonizome dataset NIBR DRUG-seq U2OS MoA Box Gene Expression Profiles
Description: Dose=10uM, Fluperlapine, Dopamine D2 Antagonists;5-HT2A Antagonists targeting DRD2, HTR2A (Novartis, 49381)
Link: https://pubchem.ncbi.nlm.nih.gov/compound/49381
Set type: drug perturbation
Association: gene-drug perturbation associations by differential expression of gene following drug perturbation
Measurement: gene expression by RNA-seq

Increased expression (2):
- GNG5 (G protein subunit gamma 5)
- MYL2 (myosin light chain 2)

Decreased expression (2):
- SRPRB (SRP receptor subunit beta)
- CNN1 (calponin 1)
